Organism: Homo sapiens
Source: Harmonizome dataset LINCS L1000 CMAP Signatures of Differentially Expressed Genes for Small Molecules
Set type: small molecule perturbation
Association: gene-small molecule associations by differential expression of gene following small molecule perturbation
Measurement: gene expression by L1000 assay

Increased expression (10):
- AMIGO2 (adhesion molecule with Ig like domain 2)
- CPE (carboxypeptidase E)
- GRB7 (growth factor receptor bound protein 7)
- MYBL1 (MYB proto-oncogene like 1)
- RAD51AP1 (RAD51 associated protein 1)
- RCAN2 (regulator of calcineurin 2)
- S100A8 (S100 calcium binding protein A8)
- SCGB1D2 (secretoglobin family 1D member 2)
- SST (somatostatin)
- TRIM2 (tripartite motif containing 2)

Decreased expression (7):
EIF1AY, FXYD3, MLLT11, PLAC8, RPS4Y1, S100P, TSPAN1

Gene list: BRD-K75958195_-666_MCF7_6.0_h_10.0_um
